# BRD-K88510285_B675700.cdx_MCF7_6.0_h_0.04_um

Organism: Homo sapiens
Source: Harmonizome dataset LINCS L1000 CMAP Signatures of Differentially Expressed Genes for Small Molecules
Set type: small molecule perturbation
Association: gene-small molecule associations by differential expression of gene following small molecule perturbation
Measurement: gene expression by L1000 assay

Increased expression (60):
KLF4, WARS1, RGCC, TRD, CDKN1A, GADD45A, PMAIP1, GCLC, ATF3, HMOX1, RND3, CXCL10, DNAJB1, VEGFA, PIR, PPP1R15A, HSP90AB1, DDIT4, KCTD5, SLC7A11, GCLM, PSAP, CHAC1, TXNL4B, EREG,
KLHDC10, CCND2, CA1, ABHD4, JAG1, MAFF, CAPN2, EIF1, SCPEP1, JUN, BLVRB, NIBAN1, HSPA6, CCNB1IP1, TNFSF4, IFRD1, XIST, ASNS, HSPH1, 1060P11.3, TSC22D3, CXCL11, MTSS1, FAS, IER5,
FOSL1, DDIT3, ADM, PCK2, GULP1, PSAT1, CA2, UCHL1, SAT1, BTG3

Decreased expression (49):
SFN, PTGES, NPY, GPX3, GATA3, SLC39A8, IFITM2, HOPX, TFPI, CDC25A, AURKA, ADIRF, NR2F1, SUV39H1, IRX5, EIF5A, YWHAE, AGR2, TSPAN13, NFIB, TACSTD2, KRT7, B3GNT1, HOXC10, TFAP2B,
CALM1, NR2F2, PRR7, HOXA5, SPDEF, PLK1, PIP, DAG1, CCNF, RPS11, PTGDS, GSTM3, HES1, ADH1B, ALCAM, SLIRP, TFF1, SHCBP1, ATP6V0E1, AOX1, JADE2, ID3, SOX4, MARCKSL1
